Organism: Homo sapiens
Source: Harmonizome dataset LINCS L1000 CMAP Signatures of Differentially Expressed Genes for Small Molecules
Set type: small molecule perturbation
Association: gene-small molecule associations by differential expression of gene following small molecule perturbation
Measurement: gene expression by L1000 assay

Increased expression (68):
- 1060P11.3
- APOD (apolipoprotein D)
- BLNK (B cell linker)
- BRD4 (bromodomain containing 4)
- BTG1 (BTG anti-proliferation factor 1)
- CADM1 (cell adhesion molecule 1)
- CCL5 (C-C motif chemokine ligand 5)
- CDKN1A (cyclin dependent kinase inhibitor 1A)
- CEACAM1 (CEA cell adhesion molecule 1)
- COL4A5 (collagen type IV alpha 5 chain)
- CRABP1 (cellular retinoic acid binding protein 1)
- ELF4 (E74 like ETS transcription factor 4)
- FBLN1 (fibulin 1)
- FOSL1 (FOS like 1, AP-1 transcription factor subunit)
- FXYD3 (FXYD domain containing ion transport regulator 3)
- FZD10 (frizzled class receptor 10)
- GABRP (gamma-aminobutyric acid type A receptor subunit pi)
- GADD45A (growth arrest and DNA damage inducible alpha)
- GNAS (GNAS complex locus)
- GPM6B (glycoprotein M6B)
- GRN (granulin precursor)
- H2BC12 (H2B clustered histone 12)
- H2BC12L (H2B clustered histone 12 like)
- H2BC21 (H2B clustered histone 21)
- H2BC4 (H2B clustered histone 4)
- H2BC5 (H2B clustered histone 5)
- H2BC8 (H2B clustered histone 8)
- HMOX1 (heme oxygenase 1)
- HSPA1A (heat shock protein family A (Hsp70) member 1A)
- HSPA6 (heat shock protein family A (Hsp70) member 6)
- HSPB8 (heat shock protein family B (small) member 8)
- HSPH1 (heat shock protein family H (Hsp110) member 1)
- IDO1 (indoleamine 2,3-dioxygenase 1)
- IER5 (immediate early response 5)
- ITPKB (inositol-trisphosphate 3-kinase B)
- KCNMB1 (potassium calcium-activated channel subfamily M regulatory beta subunit 1)
- KCNN4 (potassium calcium-activated channel subfamily N member 4)
- KRT17 (keratin 17)
- KRT23 (keratin 23)
- KRT5 (keratin 5)
- KRT6A (keratin 6A)
- KRT6B (keratin 6B)
- KYNU (kynureninase)
- LYPD3 (LY6/PLAUR domain containing 3)
- MECOM (MDS1 and EVI1 complex locus)
- NAV2 (neuron navigator 2)
- PABPC4 (poly(A) binding protein cytoplasmic 4)
- PHLDA1 (pleckstrin homology like domain family A member 1)
- PLXNA1 (plexin A1)
- PRRC2C (proline rich coiled-coil 2C)
- RFX5 (regulatory factor X5)
- RUNX3 (RUNX family transcription factor 3)
- SCGB1D2 (secretoglobin family 1D member 2)
- SCGB2A2 (secretoglobin family 2A member 2)
- SELENBP1 (selenium binding protein 1)
- SEMA3C (semaphorin 3C)
- SEMA4C (semaphorin 4C)
- SERPINB5 (serpin family B member 5)
- SFN (stratifin)
- SLC6A14 (solute carrier family 6 member 14)
- SRRM2 (serine/arginine repetitive matrix 2)
- STOM (stomatin)
- TACC2 (transforming acidic coiled-coil containing protein 2)
- TOB1 (transducer of ERBB2, 1)
- TOP1 (DNA topoisomerase I)
- TRIM29 (tripartite motif containing 29)
- TRPS1 (transcriptional repressor GATA binding 1)
- WT1 (WT1 transcription factor)

Decreased expression (66):
PLEKHJ1, ST3GAL5, FXYD2, SRI, DCK, RNF128, GTPBP8, IGLJ3, LAMP5, STMN1, RPL26L1, CRIP1, YIF1A, THBS1, PDGFD, GOLT1B, MAGED1, CYB5A, RGS2, RNASE4, THY1, DMAC2L, SATB1, PROS1, NNMT,
SPAG4, LIG1, IGLV3-19, MYH10, SLC1A1, PGK1, NDN, ALCAM, AHR, SKIC8, KDELR3, SIVA1, CPB1, TPM1, VCAN, TCEAL9, FIBP, F12, ENO1, ENPP2, TSPAN13, PCCB, IGFBP7, BGN, CCN1,
RPA3, PECAM1, ELP5, COX11, CCDC85B, SLC4A4, CDC45, INSIG1, TCFL5, CDK1, THBS2, COL1A2, PSMD10, METRN, PSPH, IGFBP3

Set: BRD-K66254772_-666_A549_24.0_h_10.0_um
